Organism: Homo sapiens
Source: Harmonizome dataset GEO Signatures of Differentially Expressed Genes for Viral Infections
Set type: virus perturbation
Association: gene-virus associations by differential expression of gene following viral infection
Measurement: gene expression by microarray

Increased expression (300):
PARP8 PHF11 HIP1R MECOM CEACAM1 ENY2 RNF38 CASP10 PPP4R1L RRBP1 LOC374443 OPTN IDH3A TMEM132A QKI SAMD9L ZNF71 ADAMTS18 PLAUR CD83 SLC15A3 LGALS9 IFIT2 SLC34A1 GBP3
STAT2 RTP4 RHBDF2 FBXO34 RELA IL4I1 RP2 LOC391020 BCL2L11 CD274 MB21D2 SAP30L IFIH1 IRF1 ZBP1 MYL2 CXCL11 NUB1 C4orf33 BRIP1 KPNA1 TLR3 ADPRH MIER3 APOL6
GREM2 ISG20 EIF3B NMUR2 LOC283745 WHAMM LOC100506469 CARINH MT2A RPS6KC1 TRNT1 HAO2 PARP9 LOC340340 MDM2 SNHG15 CASP1 HELZ2 BATF2 TMEM140 PABIR3 CACNA1I RND3 IFIT3 ZNF676
CCR1 CD47 PARP14 KATNBL1 SLC28A3 ZNFX1 WDR26 MBTPS2 YEATS2 MX2 TRIM14 NFKB2 TRIM5 GIMAP2 HK2 LCN2 MYD88 MIER2 EPB41L2 APBB2 DHRS9 TMEM109 ANKRD49 FNDC3B TYW5
MIOS PLAC8 ALG13 TRAFD1 GPR150 BTN3A2 USP25 SAMD9 RPL17 RABGAP1L PML PHF20L1 GOT1L1 STARD4 PCGF5 ADGRB1 HSH2D IFITM2 GPATCH2 EPHA7 CCDC120 DUSP1 TAP1 INHBA DMTF1
MIR31HG HTR7P1 SOCS1 IMPA1 XRN1 CREBZF ADAMTS20 MLKL ARRDC3 CD40 BTN3A1 KLF6 MT1X SHFL PDZRN4 TRPM3 FMR1 RNF149 STIM2 SCLT1 SLC41A1 NCK1 TMEM50A B4GALT5 ELSPBP1
TRIM21 PIK3AP1 ZFYVE28 SPACDR CAPN1 NLRC5 NXT2 RNF213 HERC6 LY6E DTX3L OGFR HLA-C NMI LIFR ACMSD CCNK METTL17 TERF2IP PUS7 STS NADK TRIM22 LAMP3 PNISR
NTM PSMB7 MIER1 APOL3 NPR2 HLA-F HLA-E FIZ1 TENT5A RIGI EMID1 SNHG12 SIPA1L2 IDO1 SLC35A1 SERP1 MAVS RNF146 ZC3HAV1 ABCC3 PPP6R3 SAMHD1 N4BP1 FAM135A TESPA1
CIMAP1B UBA6 WARS1 IFIT5 GTF2E2 SEMA4F EXTL2 HSPA1A IRS1 EHD4 CRYBB2P1 CHSY1 RGS4 CXCL9 TFG BLZF1 HCP5 SMURF1 CXCL17 KIAA1328 FGD6 CWF19L1 RCBTB1 DDX52 TIFA
NAMPT PTPRR USP32 TOR1B MARCKSL1 RBBP6 MYC CDC37L1 DNPEP FAS HERC5 PELO TAB2 PARP6 CFHR1 DNAJB4 FA2H IL15 IFITM3 EXD2 CYP2J2 URB2 OASL DPH3P1 ZNF217
GCNA FXYD3 STAU1 TNFSF15 CCDC90B MT1H RNF111 SNRK PTK2B PCP4L1 TARBP1 COL12A1 TYMP TMEM60 IFNA2 NECAP1 PARP10 TIA1 CHD2 PARP12 SAT1 LRRC43 C1GALT1C1 RLIM LOC283278
HLA-G TIMM23 SEPTIN4 RGS7 CLN3 UBR2 SLC25A28 CNOT9 SENP7 AREG SERPINB9 ADGRB3 NAT10 NAPSB PSME1 RICTOR STAT6 MKNK1 SLC41A2 HNRNPA2B1 EHD1 MMAA NCOA7 TRAF3 ZCCHC2

Decreased expression (300):
MPC1, RAP1GAP, OSBP2, GAPVD1, LNPK, ADGRF1, TLCD4, USF2, PPL, PER1, ANKZF1, GOLGA8IP, PHKA2, APMAP, SLC23A2, RNF128, BACE1, IPO11, LRRC40, KLK11, TOP1MT, VDAC1, SIK2, MLPH, RAB26,
WNT7A, LDHB, GYS1, ATP6V0A1, LAMTOR5, TRIQK, DRC3, CFD, PHKB, SUCLG1, FAM3D, BBS9, CDC14B, EVPL, MRAS, SACS, SLC33A2, TAAR5, ACO1, CBLB, RASIP1, AGXT, BDH1, CALM2, C12orf42,
EHD2, SNCA, CCDC121, TMEM37, TACC2, PALM3, MCCC1, ROBO1, CRTAP, EEF2K, OBSL1, NOTCH3, THRA, LOC730098, LMCD1, FARP1, RPS4Y1, LRRC20, SLC9A2, CCHCR1, MED22, MIGA1, COL6A1, CRACD, PGPEP1,
TRIM66, ZNF428, ALDH3B1, UBE2I, LOC642852, EGLN3, LOC100507403, HK1, VPS33A, DENR, LASP1, CHST12, ARHGEF9, TBXAS1, RNF126P1, TMEM207, FAM162A, PLA2G12A, FGFR1, FUNDC2, LTB4R2, NEK11, BCAS1, HDLBP, ANTXR2,
RPS2, ATAD3A, RPS4X, WIPF3, MLXIP, CCDC28B, KATNAL2, CRYZ, DACH1, FLJ11710, ALKBH5, CRABP2, ATP5MC3, SAMD1, TCEAL1, TPGS2, GALNT10, PLOD2, ARHGAP19, FAM120AOS, GSTM3, KLK4, CYP39A1, GAPDH, IMPDH2,
NHLRC2, EPB41L5, INTS1, MERTK, SPDEF, FAM117B, KCNMB4, SEMA6A, TMEM164, CBL, ST6GAL1, ELL3, UCP2, DIP2A, DKFZP451A211, IL9R, NFRKB, UQCR11, NENF, DNAAF3, ITGA4, FTL, NOSTRIN, MYO7A, PFKFB3,
EIF4EBP2, NDRG3, CAVIN1, KIFC1, ECE2, CCT6A, ZNF219, CD82, SLC12A2, HOXA13, CTNNBIP1, COMMD3, CRISP3, RPS10, PSMD9, MBD6, OSM, STRBP, SPPL2B, DNASE1, CDKL1, PDK1, LCLAT1, GAL3ST1, PHETA1,
ZDHHC19, RAB11FIP1, DDX46, ELP3, RTL5, ALDH2, SKIL, MIEN1, IGSF3, OR10H1, MESP1, LOC100507033, BLOC1S1, NNT, MYO9A, AMN1, HEY2, XRCC6, LIFR-AS1, BCR, EFNA3, GRIN2A, FOXD4, GET4, ABCA12,
UPF3A, ACTB, LONRF2, SCAPER, STMN2, TEF, CCDC25, MAN2B1, CWC27, SHISA2, HIPK2, EVX1, KCNK7, DACT3, C1orf21, SHQ1, ACSM5, CDK19, NDOR1, LOC100996349, ZDHHC7, AGTPBP1, SPATA6, PTEN, CA12,
PRKCA, ABI2, NANS, TSPAN8, FHL2, MMGT1, UBE4B, SERINC5, TPI1, PDK3, BRD10, BCL7A, RAB22A, MAGED1, GYG2, ZNF496, VWA1, PGM1, SLC35E2A, SNX30, CLIP1, ALDH3B2, DCAF6, KLC4, NUDT17,
IL17RE, GAS2L3, CYFIP2, SPEN-AS1, NARS1, GPAM, OXCT1, LOC100505835, MSRB3, ING5, LRRN2, TMEM231, RASGRP2, SIAE, KCNAB1, NES, FBXL4, LOC100506368, ITPR3, ACACA, LOH12CR2, PLSCR3, FAM8A1, EDA, SPPL3,
MARVELD2, TCF3, PDE1C, ANXA13, NF2, VIL1, TBC1D9B, FOXN3, ALPL, UBE2K, TMEM184B, MIR3667HG, NSD3, NHS, CAB39L, MALL, FBXL9P, DENND5B, H2AZ2, DIPK1A, CARHSP1, UBTF, EML3, OAZ3, PRDM9

Gene list: Dhori Virus_48Hour_20090954_GSE17400
Study: GSE17400
Link: http://www.ncbi.nlm.nih.gov/geo/query/acc.cgi?acc=GSE17400
